Gene list: CPC004 HEPG2 6H-amlodipine besylate-10.0
Species: Homo sapiens
Database: Enrichr library LINCS L1000 Chem Pert
Set type: genes differentially expressed after treatment with a drug or compound
Resource: https://clue.io/

Up-regulated or higher (37):
- ADH5 (alcohol dehydrogenase 5 (class III), chi polypeptide)
- BBX (BBX high mobility group box domain containing)
- C5 (complement C5)
- MSH6 (mutS homolog 6)
- CRK (CRK proto-oncogene, adaptor protein)
- GNB5 (G protein subunit beta 5)
- FBXO24 (F-box protein 24)
- CLEC16A (C-type lectin domain containing 16A)
- ERG28 (ergosterol biosynthesis 28 homolog)
- CDC42BPA (CDC42 binding protein kinase alpha)
- CALY (calcyon neuron specific vesicular protein)
- IFT81 (intraflagellar transport 81)
- CPS1 (carbamoyl-phosphate synthase 1)
- CDK16 (cyclin dependent kinase 16)
- COCH (cochlin)
- CAPN9 (calpain 9)
- DENR (density regulated re-initiation and release factor)
- DR1 (down-regulator of transcription 1)
- EDEM1 (ER degradation enhancing alpha-mannosidase like protein 1)
- ASPN (asporin)
- ELK4 (ETS transcription factor ELK4)
- SEC63 (SEC63 protein translocation regulator)
- CA12 (carbonic anhydrase 12)
- HOOK2 (hook microtubule tethering protein 2)
- FOXG1 (forkhead box G1)
- FZD9 (frizzled class receptor 9)
- CACYBP (calcyclin binding protein)
- CBFA2T2 (CBFA2/RUNX1 partner transcriptional co-repressor 2)
- CRISP1 (cysteine rich secretory protein 1)
- KIF22 (kinesin family member 22)
- DSP (desmoplakin)
- DSG2 (desmoglein 2)
- CHRDL1 (chordin like 1)
- CLPX (caseinolytic mitochondrial matrix peptidase chaperone subunit X)
- FN1 (fibronectin 1)
- ERAP1 (endoplasmic reticulum aminopeptidase 1)
- NR0B1 (nuclear receptor subfamily 0 group B member 1)

Down-regulated or lower (29):
- KIR3DL1 (killer cell immunoglobulin like receptor, three Ig domains and long cytoplasmic tail 1)
- SEC61A2 (SEC61 translocon subunit alpha 2)
- SLC25A13 (solute carrier family 25 member 13)
- ENDOU (endonuclease, poly(U) specific)
- NUP188 (nucleoporin 188)
- ABR (ABR activator of RhoGEF and GTPase)
- ALDH6A1 (aldehyde dehydrogenase 6 family member A1)
- BMP7 (bone morphogenetic protein 7)
- ARHGAP35 (Rho GTPase activating protein 35)
- ARHGAP33 (Rho GTPase activating protein 33)
- CACNA1I (calcium voltage-gated channel subunit alpha1 I)
- CCL5 (C-C motif chemokine ligand 5)
- ZNF586 (zinc finger protein 586)
- EN1 (engrailed homeobox 1)
- LGALS14 (galectin 14)
- IMPG1 (interphotoreceptor matrix proteoglycan 1)
- EHBP1 (EH domain binding protein 1)
- PDE4DIP (phosphodiesterase 4D interacting protein)
- CEP72 (centrosomal protein 72)
- CDC42 (cell division cycle 42)
- NPEPL1 (aminopeptidase like 1)
- CDK16 (cyclin dependent kinase 16)
- DLG1 (discs large MAGUK scaffold protein 1)
- DNAH9 (dynein axonemal heavy chain 9)
- WASHC3 (WASH complex subunit 3)
- PGRMC1 (progesterone receptor membrane component 1)
- HNRNPL (heterogeneous nuclear ribonucleoprotein L)
- SNTB2 (syntrophin beta 2)
- CARMIL1 (capping protein regulator and myosin 1 linker 1)
